Organism: Homo sapiens
Source: Enrichr library LINCS L1000 Chem Pert
Set type: genes differentially expressed after treatment with a drug or compound
Resource: https://clue.io/

Up-regulated or higher (104):
ABCC3, ABHD4, ACBD3, ADO, AKR1B1, AKR1B10, AKR1C1, AKR1C2, AKR1C3, ALDH3A2, AMIGO2, ATP1B1, BAG2, BEX3, CCN1, CCN2, CCND1, CD24, CD52, CD9, CDKN1A, CHRDL1, CRISPLD2, CST1, CTSL,
DNAJC12, DRAM1, DUSP6, EPHX1, FABP4, FHL2, GABRP, GLG1, GLRX, GPX2, GSTM3, HERPUD1, HLA-E, HNMT, IER3, INPP1, IRS1, ITGAV, ITM2A, JAG1, JAK1, KDSR, LAMC2, LAPTM5, LEPROT,
LRP10, LY96, MAFF, MAGED2, MAP1B, MINDY1, MME, MSN, MVP, MXRA7, MYO6, NQO1, NR0B1, OLFM4, PDE8B, PFKM, PHLDA1, PHLDA2, PTCH1, PXDN, RNF103, RNF19B, S100A11, S100A4, S100A6,
S100P, SERINC1, SERPINE1, SFN, SLC7A11, SOX9, SPATA20, SPINK1, SPP1, SPTAN1, SPTBN1, SQSTM1, SRC, SULT1C2, SYNM, TBX3, TCEAL9, TIMP1, TM4SF1, TMEM87A, TNFRSF10B, TNFSF4, TP53, TSPAN8, TXNRD1,
USP22, VIM, YBX3, ZMAT3

Down-regulated or lower (81):
- AQP1 (aquaporin 1 (Colton blood group))
- ARPP19 (cAMP regulated phosphoprotein 19)
- AZGP1 (alpha-2-glycoprotein 1, zinc-binding)
- BCL11A (BCL11 transcription factor A)
- BIRC5 (baculoviral IAP repeat containing 5)
- C6orf62 (chromosome 6 open reading frame 62)
- CALB1 (calbindin 1)
- CCNA2 (cyclin A2)
- CCNB2 (cyclin B2)
- CD200 (CD200 molecule)
- CDK1 (cyclin dependent kinase 1)
- CENPA (centromere protein A)
- CENPF (centromere protein F)
- CSRP2 (cysteine and glycine rich protein 2)
- CXCL12 (C-X-C motif chemokine ligand 12)
- DCXR (dicarbonyl and L-xylulose reductase)
- DDIT4 (DNA damage inducible transcript 4)
- DDX17 (DEAD-box helicase 17)
- DENND1B (DENN domain containing 1B)
- DMD (dystrophin)
- EFEMP1 (EGF-like fibulin extracellular matrix protein 1)
- ENO1 (enolase 1)
- ENPP2 (ectonucleotide pyrophosphatase/phosphodiesterase 2)
- ESRP1 (epithelial splicing regulatory protein 1)
- EZH2 (enhancer of zeste 2 polycomb repressive complex 2 subunit)
- F12 (coagulation factor XII)
- FEN1 (flap structure-specific endonuclease 1)
- FKBP5 (FKBP prolyl isomerase 5)
- GABPB1-IT1 (GABPB1 intronic transcript)
- GALNT3 (polypeptide N-acetylgalactosaminyltransferase 3)
- GINS2 (GINS complex subunit 2)
- GLUL (glutamate-ammonia ligase)
- GRWD1 (glutamate rich WD repeat containing 1)
- H2AC8 (H2A clustered histone 8)
- H2BC8 (H2B clustered histone 8)
- HBB (hemoglobin subunit beta)
- HILPDA (hypoxia inducible lipid droplet associated)
- HMGB3 (high mobility group box 3)
- HMGCS1 (3-hydroxy-3-methylglutaryl-CoA synthase 1)
- HSPA2 (heat shock protein family A (Hsp70) member 2)
- LIMCH1 (LIM and calponin homology domains 1)
- LOC100505650
- MBP (myelin basic protein)
- MCAM (melanoma cell adhesion molecule)
- MELK (maternal embryonic leucine zipper kinase)
- NETO2 (neuropilin and tolloid like 2)
- NFIB (nuclear factor I B)
- NR1H2 (nuclear receptor subfamily 1 group H member 2)
- NT5DC2 (5'-nucleotidase domain containing 2)
- NUDT1 (nudix hydrolase 1)
- PLA2G2A (phospholipase A2 group IIA)
- PLEKHJ1 (pleckstrin homology domain containing J1)
- PLK1 (polo like kinase 1)
- PNN (pinin, desmosome associated protein)
- POLE2 (DNA polymerase epsilon 2, accessory subunit)
- PPP2R3C (protein phosphatase 2 regulatory subunit B''gamma)
- PSRC1 (proline and serine rich coiled-coil 1)
- PTTG1 (PTTG1 regulator of sister chromatid separation, securin)
- PXMP2 (peroxisomal membrane protein 2)
- RPS11 (ribosomal protein S11)
- RTN1 (reticulon 1)
- SCGB2A2 (secretoglobin family 2A member 2)
- SERPINA6 (serpin family A member 6)
- SERPINF1 (serpin family F member 1)
- SKP2 (S-phase kinase associated protein 2)
- SLC27A2 (solute carrier family 27 member 2)
- SMAD1 (SMAD family member 1)
- SMC4 (structural maintenance of chromosomes 4)
- TCTN1 (tectonic family member 1)
- TFPI2 (tissue factor pathway inhibitor 2)
- TNC (tenascin C)
- TNNT1 (troponin T1, slow skeletal type)
- TOP2A (DNA topoisomerase II alpha)
- TPPP3 (tubulin polymerization promoting protein family member 3)
- TPX2 (TPX2 microtubule nucleation factor)
- TRIP13 (thyroid hormone receptor interactor 13)
- TUBB2A (tubulin beta 2A class IIa)
- TXNIP (thioredoxin interacting protein)
- UBE2C (ubiquitin conjugating enzyme E2 C)
- VCAN (versican)
- YKT6 (YKT6 vesicular SNARE protein)

Gene set: LJP008 HEPG2 24H-C646-10
